LJP008 A375 24H-azacitidine-0.12
Homo sapiens, Enrichr library LINCS L1000 Chem Pert

Set type: genes differentially expressed after treatment with a drug or compound
Resource: https://clue.io/

Up-regulated or higher (50):
- FTH1 (ferritin heavy chain 1)
- SLC38A1 (solute carrier family 38 member 1)
- IFI6 (interferon alpha inducible protein 6)
- C3 (complement C3)
- LIMCH1 (LIM and calponin homology domains 1)
- ADIRF (adipogenesis regulatory factor)
- NNMT (nicotinamide N-methyltransferase)
- PSD3 (pleckstrin and Sec7 domain containing 3)
- CFD (complement factor D)
- MT1M (metallothionein 1M)
- RCAN2 (regulator of calcineurin 2)
- RETREG1 (reticulophagy regulator 1)
- KRT18 (keratin 18)
- KRT7 (keratin 7)
- PTP4A1 (protein tyrosine phosphatase 4A1)
- MT1X (metallothionein 1X)
- CDC42 (cell division cycle 42)
- MT1E (metallothionein 1E)
- PPIC (peptidylprolyl isomerase C)
- SLPI (secretory leukocyte peptidase inhibitor)
- RAP1GAP2 (RAP1 GTPase activating protein 2)
- WFDC2 (WAP four-disulfide core domain 2)
- MDK (midkine)
- NIBAN1 (niban apoptosis regulator 1)
- IGF1R (insulin like growth factor 1 receptor)
- RRP12 (ribosomal RNA processing 12 homolog)
- AHR (aryl hydrocarbon receptor)
- SPOCK1 (SPARC (osteonectin), cwcv and kazal like domains proteoglycan 1)
- PHGDH (phosphoglycerate dehydrogenase)
- TACC2 (transforming acidic coiled-coil containing protein 2)
- SPINT2 (serine peptidase inhibitor, Kunitz type 2)
- ASNS (asparagine synthetase (glutamine-hydrolyzing))
- MBP (myelin basic protein)
- BGN (biglycan)
- EPAS1 (endothelial PAS domain protein 1)
- MAP7 (microtubule associated protein 7)
- ABHD6 (abhydrolase domain containing 6, acylglycerol lipase)
- TPD52L1 (TPD52 like 1)
- ADGRG6 (adhesion G protein-coupled receptor G6)
- HAMP (hepcidin antimicrobial peptide)
- LXN (latexin)
- INPP4B (inositol polyphosphate-4-phosphatase type II B)
- ALOX5AP (arachidonate 5-lipoxygenase activating protein)
- KRT8 (keratin 8)
- PHYH (phytanoyl-CoA 2-hydroxylase)
- PTGDS (prostaglandin D2 synthase)
- TACSTD2 (tumor associated calcium signal transducer 2)
- EIF5A (eukaryotic translation initiation factor 5A)
- PPP1R3C (protein phosphatase 1 regulatory subunit 3C)
- DDAH1 (dimethylarginine dimethylaminohydrolase 1)

Down-regulated or lower (40):
APOL3, BPHL, CCL8, CD24, CD36, CEACAM1, CFLAR, COCH, COLEC12, CXCL11, DMTF1, DNAJB6, EDNRB, FABP5, FBXL12, GJA1, GPC3, HMG20B, HNMT, KCTD12, LEF1, LIG1, MATN2, MIA, NID1,
POU2AF1, PRKAR2B, PTCH1, PTGER3, PTPRZ1, RNH1, S100A7, SCD, SERPINA1, SERPINB9, SLAMF7, SLC5A6, SRPX, TPM1, TUBB2A
